Organism: Homo sapiens
Source: Enrichr library LINCS L1000 Chem Pert Consensus Sigs
Set type: genes differentially expressed after treatment with a drug or compound
Resource: https://maayanlab.cloud/sigcom-lincs/#/Download

Up-regulated or higher (244):
ABHD11 ACTL6A ADAMTS5 ADAP1 ADH1B ADO ALDH1A2 ALDH1A3 AMMECR1 ANK2 AOAH APOLD1 ARG2 ARHGEF6 ASAP1 ATOX1 ATP6V1D ATP8A1 BATF3 BAX BEX1 BEX4 CAB39 CADM1 CALD1
CARHSP1 CCDC92 CCL13 CCL18 CCL19 CCN1 CCN3 CCNB1 CCNE2 CD1B CD1C CD1E CD2 CD209 CD3D CD99 CDC7 CENPU CHAC1 CHN2 CHRNA9 CIAPIN1 CKLF CLEC10A CLEC4A
CLEC7A CNOT4 COL10A1 COL11A1 COL14A1 COX17 CPVL CRNN CST1 CST3 CSTA CTSC CTSH CTSW CXCL12 CXCL9 DCN DHFR DIPK1A DLC1 DMXL1 EGR1 EGR2 EGR3 EIF1AX
EIF1AY ENC1 ETS1 F13A1 F3 F5 FECH FGF13 FGL2 FILIP1L FMO2 FOXO1 FSD1 FUCA1 FYB1 FZD7 G3BP1 GALNT11 GALNT3 GAPDHS GAS7 GATA6 GLUL GPC3 GPR171
GREM1 GSTP1 GTF2H5 GULP1 GZMA GZMK HACD2 HBB HIRA HLA-DPA1 HLA-DPB1 HLA-DRA HLA-DRB1 HS3ST1 HS3ST3A1 HTR3A IDH3A IFI16 IL13RA1 ITGAE ITK KCNN2 KIF15 KYNU LANCL2
LCK LEF1 LEFTY1 LGALS2 LGALS3 LMOD1 LPAR6 LSM5 LUM MAL MELK METRN MFAP1 MKI67 MMP12 MS4A6A MTF2 MXRA5 MYCN NDRG1 NDUFA1 NDUFB2 NDUFB8 NME4 NMU
NOTCH2 NOX4 NUSAP1 OGN OIP5 ORC1 P2RX5 PALLD PCTP PDP1 PFKP PGAM1 PHLDA1 PIGB PIP4K2A PKIG PLAU PLEKHA5 PPCDC PPP2R3C PRF1 PRKCQ PRPS1 PSAP PTGER4
PTK2 RAD51C RAMP1 RCBTB2 REG3A RGS13 RLN1 RNF125 RNF128 RNF14 RPL36AL RPP38 RRM2 RRP1B SCYL3 SELE SELL SELPLG SETMAR SGCB SHCBP1 SLC12A1 SLC19A2 SLC25A13 SLC25A46
SLC25A6 SLC35A3 SLC6A14 SLC6A8 SMCO4 SNCA SORD SPC25 SPINK1 SPOCK1 STAM STK39 SUCLG2 TACSTD2 TAF7 TARP TBC1D31 TCTA TDG TESC THBS1 TIPARP TMEM176B TMPRSS11E TRAT1
TRIM36 TRIM68 TRMT2B TSPAN1 TSPAN8 UBL5 UQCR10 VDAC1 VDR ZBTB16 ZFP36L1 ZNF107 ZNF136 ZNF165 ZNF426 ZNF430 ZNF652 ZNHIT6 ZWINT

Down-regulated or lower (246):
ABCB1, ABHD6, ACKR3, ACSL1, ACSM3, ADCY1, ADCY2, AGAP1, AGT, AGTR1, AK1, AKR1C1, AKR1C2, AKR1C3, APOH, ASNS, ASS1, AZU1, BAALC, BASP1, BCAT2, BGN, BTG3, CAPRIN1, CASP10,
CAV1, CCDC86, CD14, CD37, CD52, CD9, CDH3, CELSR1, CFB, CHST1, CKAP4, CLEC5A, CLIC4, CNN3, CNPY3, COL6A1, COL6A2, COPZ2, CP, CPNE3, CRABP2, CRIP2, CRLF1, CSRP1, CXCL5,
CYBA, CYBB, DAB2, DBN1, DCLK1, DDX21, DENND5A, DGKZ, DHCR24, DHCR7, DIRAS2, DLK1, DLX5, DNAJB9, DNAJC12, DSP, DST, DSTN, DUSP11, EFHD1, EFNA1, EHD2, EIF5, ELANE, EMX2,
ENAH, ENG, ENPP1, ESR1, EVL, FARP1, FCGBP, FEZ2, FJX1, FLNA, FN1, FTH1, FXYD5, GABRP, GFOD1, GLG1, GLIPR1, GNA11, GNG11, GPER1, GPM6A, GRIA2, GRK2, GSTA4, HDC,
HMOX1, HOXA5, HOXB2, HSD17B11, HTRA1, ID1, IFI44L, IFITM1, IL13RA2, INHBA, INHBB, ITGB5, ITPRID2, KCNK3, KLK11, KRT15, KRT18, KRT23, KRT7, LAMC1, LAPTM4B, LBH, LGALS3BP, LIMCH1, LMO3,
LRIG1, LTBP3, LY6E, LYPD1, MAGEA3, MAGEA6, MAP7, MAPKAPK2, MAPT, MAST4, MGLL, MGP, MGST3, MINDY1, MLLT11, MLLT3, MMD, MMP7, MT1X, MT2A, MTCL1, MUC16, MUC4, MX1, MYLIP,
MYOF, MYRF, NCALD, NDP, NES, NFIC, NNMT, NPAS2, NR1H2, NRIP1, NRIP3, NTRK2, NTS, NUCB2, P2RX4, PAMR1, PCNA, PCSK1, PDE4D, PELI1, PHGDH, PIP, PLAT, PLIN2, PON3,
PPP4C, PRG2, PRKCI, PRPF4, PSAT1, PTP4A1, PTP4A3, PTPRD, PTX3, RAB11FIP2, RAB13, RAPGEF2, RBBP8, REV3L, RGCC, RIMBP2, RIPK2, RNASET2, RRS1, RUBCNL, S100P, SCAND1, SCARA3, SCGB1A1, SCUBE2,
SEH1L, SEL1L3, SELENBP1, SELENOP, SERPINA1, SERPINH1, SIRT3, SLC25A14, SLC2A5, SLC75A1, SLPI, SOCS2, SOWAHC, SPON1, SQLE, SSBP2, SST, STC2, SUPV3L1, SYNM, TBCC, TCF4, TDO2, TF, TGFB1,
TIMM22, TLE1, TMEM100, TMEM14A, TPBG, TPD52, TPD52L2, TRAM1, TRIP6, TSPAN13, TUBB4B, TUBB6, TULP4, TXNDC9, UBE2M, UXS1, VEGFA, VTCN1, WIPI1, YTHDF1, ZEB1

Gene list: PSB-1115
